Gene list: Canagliflozin_COLO 205
Species: Homo sapiens
Database: Harmonizome dataset Tahoe Therapeutics Tahoe 100M Perturbation Atlas
Description: Canagliflozin perturbation in COLO 205 cell line (Tahoe Therapeutics)
Set type: drug perturbation
Association: gene-drug perturbation associations by differential expression of gene following drug perturbation
Measurement: gene expression by RNA-seq

Increased expression (100):
DNAJC15, VMP1, B4GALT5, BTBD9, IFNGR1, SMAD3, GMDS, PHF3, MGAT5, SRRM2, STS, MAP4K4, RALGAPA2, ARGLU1, EPSTI1, SLC20A1, MYH9, PAN3, KIF16B, FNDC3A, N4BP2L2, UBR2, ERBIN, DSCAM, ITCH,
RPS6, MSI2, PABPC1, EXT1, AGAP1, SBF2, NFAT5, RPL7, CTNND1, USP9X, TTC17, LPP, MLPH, SPTBN1, HNRNPA1, SAMD12, CAMTA1, DIAPH1, PTPN12, STK24, BCLAF1, SPATA13, MARCHF6, RAD51B, DYRK1A,
ZNF148, PDS5B, TOP1, VCL, UBR5, MYO10, SLK, TXNIP, FHIP1A, AHI1, GIGYF2, HNRNPU, KDM6A, PCCA, HSPH1, ARHGAP26, ARHGEF12, FAT1, PHC3, ANKRD11, RBM26, NCOA3, RBM33, MAP3K1, LONP2,
PUM1, SET, MICU2, NUMB, SMG7, MYO5B, EIF4G2, SP3, LARP4B, WAC, IGF2BP2, ABTB2, RAD23B, MCTP2, CUL3, GCNT3, LUC7L3, TAF15, USP15, MED13L, LRCH1, LYN, PRKCE, ACSL3, MAP3K2

Decreased expression (100):
HSP90B1, ATP1B1, PERP, HLA-B, GAPDH, LOC102724023, EGR1, EZR, P4HB, XAF1, FOS, SQSTM1, MT2A, PDIA3, PARP14, IRF1, ABLIM1, ZMYND8, IFI6, S100A10, PTMA, GPRC5A, EFNB2, KLF5, ERN1,
YWHAZ, GCC2, P4HA1, HLA-E, ZFP36L1, ANXA2, TMPRSS4, EPS8, TNFRSF10B, IRF2BP2, UGDH, MT1X, JUN, TOP2A, SEC31A, KRT19, VDAC1, B2M, AGR2, LMO7, ENO1, HLA-A, ITPKC, GCLC, SPDYA,
POLR2A, SNTB1, NUCB2, NCOR1, CD46, BAIAP2L1, STAU1, TBC1D8, FTH1, H1-0, HM13, SLC38A1, NT5C3A, RHOBTB3, NAALADL2, ARL6IP1, WDR45B, NCKAP5, AHNAK, EHF, NCOA7, EGLN3, POTEF, CENPF, APOL1,
HBP1, MBOAT2, RMND5A, CTSD, ZKSCAN1, TFF3, TNFSF10, ACBD3, ATP2C2, UBE4A, NEDD9, EPB41, FBXO32, LRRFIP1, TPM4, LCN2, SERPINB1, ANKHD1, GPX2, TFG, ARF4, ARHGAP32, DDIT3, TMSB10, PPIB
